Gene set: simvastatin-3002
Species: Homo sapiens
Database: Harmonizome dataset CMAP Signatures of Differentially Expressed Genes for Small Molecules
Set type: small molecule perturbation
Association: gene-small molecule associations by differential expression of gene following small molecule perturbation
Measurement: gene expression by microarray

Increased expression (99):
FLRT2, ARTN, TTLL3, CSHL1, RFPL2, TMT1A, CDO1, TBX2, EDN3, IL1R2, ARL2BP, FGF17, CD163, ESR2, CD8B, TAPT1, CALD1, PER1, SDC2, SH3TC1, NPR1, AREG, SORBS2, PIGR, FAM120C,
ZBTB16, RBP4, DUSP1, HPGD, HPSE2, BEND5, ZNF646, ITPK1, L3MBTL1, LAMP1, PI4KB, KLF12, BCL2L10, PBX2, NRP2, ADORA3, GPR45, DUSP4, ATXN2L, ZBP1, FKBP5, REG1A, CLDN14, HBB, TNFSF18,
AHSP, OXCT2, SYT1, DMTN, MTARC1, TUBA4B, LGALS4, FLT3, TONSL, MTCP1, TSC22D3, TMOD1, RARRES2, NIPAL3, MAPT, RHOH, KCNK10, MYL10, ITGB8, KIT, MRPS12, NPTX1, SPTLC2, NTN1, SLC23A2,
GASK1B, THBS1, APOD, PAPSS2, MMP19, GNB1L, TRIM62, FDPS, KCNJ2, GSPT1, GSTT1, TPM3, CHST7, MRPL41, SLITRK2, ACVR1B, PTTG2, RAB3IL1, RHOB, BCAS3, HOXA10, CRABP2, TPST1, RHBDF2

Decreased expression (97):
- ACP3 (acid phosphatase 3)
- ADGB (androglobin)
- ANO2 (anoctamin 2)
- APBB1IP (amyloid beta precursor protein binding family B member 1 interacting protein)
- APOL6 (apolipoprotein L6)
- ARG1 (arginase 1)
- ARHGEF10L (Rho guanine nucleotide exchange factor 10 like)
- ARMCX4 (armadillo repeat containing X-linked 4)
- BAG4 (BAG cochaperone 4)
- BIK (BCL2 interacting killer)
- BRAF (B-Raf proto-oncogene, serine/threonine kinase)
- BTBD8 (BTB domain containing 8)
- C1orf56 (chromosome 1 open reading frame 56)
- C3 (complement C3)
- CCDC106 (coiled-coil domain containing 106)
- CCDC71 (coiled-coil domain containing 71)
- CCL2 (C-C motif chemokine ligand 2)
- CCRL2 (C-C motif chemokine receptor like 2)
- CDK20 (cyclin dependent kinase 20)
- CFAP69 (cilia and flagella associated protein 69)
- CIAO3 (cytosolic iron-sulfur assembly component 3)
- CNN1 (calponin 1)
- CST1 (cystatin SN)
- CTSV (cathepsin V)
- CXCL2 (C-X-C motif chemokine ligand 2)
- DNAL4 (dynein axonemal light chain 4)
- EEIG1 (estrogen-induced osteoclastogenesis regulator 1)
- ENPP2 (ectonucleotide pyrophosphatase/phosphodiesterase 2)
- EPHB6 (EPH receptor B6)
- FAM106A (family with sequence similarity 106 member A)
- FLRT1 (fibronectin leucine rich transmembrane protein 1)
- GABRA4 (gamma-aminobutyric acid type A receptor subunit alpha4)
- GBP2 (guanylate binding protein 2)
- GIT1 (GIT ArfGAP 1)
- GPATCH2L (G-patch domain containing 2 like)
- GPC3 (glypican 3)
- GRIP2 (glutamate receptor interacting protein 2)
- H2AC14 (H2A clustered histone 14)
- HDAC7 (histone deacetylase 7)
- HOXA2 (homeobox A2)
- HOXC10 (homeobox C10)
- HPSE (heparanase)
- HSPA1L (heat shock protein family A (Hsp70) member 1 like)
- IBSP (integrin binding sialoprotein)
- IFNA14 (interferon alpha 14)
- IFT140 (intraflagellar transport 140)
- IMPDH1 (inosine monophosphate dehydrogenase 1)
- JHY (junctional cadherin complex regulator)
- KANSL1L (KAT8 regulatory NSL complex subunit 1 like)
- KDM8 (lysine demethylase 8 (putative))
- KRT12 (keratin 12)
- MAGEB2 (MAGE family member B2)
- MAP3K14 (mitogen-activated protein kinase kinase kinase 14)
- MBL1P (mannose binding lectin 1, pseudogene)
- MNS1 (meiosis specific nuclear structural 1)
- MTHFS (methenyltetrahydrofolate synthetase)
- MXD3 (MAX dimerization protein 3)
- NLK (nemo like kinase)
- NMUR1 (neuromedin U receptor 1)
- PAK1 (p21 (RAC1) activated kinase 1)
- PBOV1 (prostate and breast cancer overexpressed 1)
- PDE12 (phosphodiesterase 12)
- PDZD7 (PDZ domain containing 7)
- PIPOX (pipecolic acid and sarcosine oxidase)
- PKIG (cAMP-dependent protein kinase inhibitor gamma)
- PPM1E (protein phosphatase, Mg2+/Mn2+ dependent 1E)
- PRB3 (proline rich protein BstNI subfamily 3)
- PRSS53 (serine protease 53)
- PYGB (glycogen phosphorylase B)
- RAPSN (receptor associated protein of the synapse)
- RBFOX1 (RNA binding fox-1 homolog 1)
- RELB (RELB proto-oncogene, NF-kB subunit)
- RTL10 (retrotransposon Gag like 10)
- SCUBE3 (signal peptide, CUB domain and EGF like domain containing 3)
- SHPK (sedoheptulokinase)
- SKI (SKI proto-oncogene)
- SLC16A4 (solute carrier family 16 member 4)
- SLC2A6 (solute carrier family 2 member 6)
- SLC35F6 (solute carrier family 35 member F6)
- SLC9A2 (solute carrier family 9 member A2)
- SMR3A (submaxillary gland androgen regulated protein 3A)
- SPATA2L (spermatogenesis associated 2 like)
- SRD5A2 (steroid 5 alpha-reductase 2)
- TANC2 (tetratricopeptide repeat, ankyrin repeat and coiled-coil containing 2)
- TESPA1 (thymocyte expressed, positive selection associated 1)
- TIMP2 (TIMP metallopeptidase inhibitor 2)
- TMEM140 (transmembrane protein 140)
- TMEM158 (transmembrane protein 158)
- TRIM36 (tripartite motif containing 36)
- UBQLN4 (ubiquilin 4)
- UPB1 (beta-ureidopropionase 1)
- WASF3 (WASP family member 3)
- ZFTA (zinc finger translocation associated)
- ZNF324 (zinc finger protein 324)
- ZNF415 (zinc finger protein 415)
- ZNF675 (zinc finger protein 675)
- ZNF749 (zinc finger protein 749)
